Organism: Homo sapiens
Source: Harmonizome dataset LINCS L1000 CMAP Chemical Perturbation Consensus Signatures
Set type: small molecule perturbation
Association: gene-small molecule associations by differential expression of gene following small molecule perturbation
Measurement: gene expression by L1000 assay

Increased expression (363):
NENF, KIF5C, CRHR1, TAOK2, PPP1R17, SNCB, TRIM17, OXCT2, GPR35, SSBP3, THOP1, CNMD, ZNF669, GIT1, TOM1L2, ZFYVE9, DMRT1, CA11, MAP3K10, NLGN3, DPY19L1P1, CCDC85B, B3GNT4, CRYBB2, SNN,
ATP8B2, ADAMTS13, HPCAL4, FURIN, MUC3A, DMTN, AKIRIN1, BEGAIN, TREML2, IRF2BP1, RND2, KANSL3, STK11, SLC5A2, ANAPC2, NTSR1, CDX2, MYBPC3, POM121, DRG2, BMP8A, GRIK5, GPATCH3, C2orf72, CA5BP1,
RPS23, RCC1, LIPE, PITX3, GPR137, CHMP4A, NFKBIA, POLG, DDX51, RNF186, BCL2L11, TCIRG1, YBX2, RPS9, SNAPC2, SNF8, IDUA, COL11A2, SEMA4G, CEND1, SEPTIN4, ERAL1, FNDC4, EPAS1, SLC8A2,
UGGT1, LINC01260, PLIN1, OAZ3, PARD6A, NEURL1, LIMK1, NEUROD2, AAAS, ECE2, GPD1, DYRK1B, PTDSS2, PRKCSH, TSSC4, NRXN2, LGI2, P2RX2, RHOB, ZBTB7B, RBM4, VRK3, TMEM59L, CFAP410, GPS1,
MAZ, NDRG4, RPL32, HOXD9, USP19, NKX2-5, BSG, ADPRH, FBXL18, FKBP8, EIF2S3, CNN2, NAPA, TNP1, TRIM46, HIP1R, IGSF1, APOE, RANGAP1, LEFTY1, COL18A1, CAMP, BLTP2, GALE, FPGS,
TSPAN15, F3, CACFD1, GRK6, IFNB1, SLC30A3, NOTCH4, SOCS7, SV2A, AQP7, AP5Z1, POLE, ACOT11, TMEM151B, ODF1, CSDC2, SIGLEC5, GNG3, PDK4, INPP5J, MMP9, RAB31, PIP5K1C, MNX1, PRKAR1B,
ACE, EPB41L4A, PPIEL, DAPK2, SMG6, ERI3, RPS14, PCDHB3, MARCKSL1, HROB, PNPLA2, CIDEC, ATP5F1D, MAN1B1, GBX1, NINJ1, SUPT6H, EXOSC4, ATP6V0D1, MEPE, RPS13, GPX4, DOCK3, CHPF2, CASP5,
ROM1, ZNF276, GNAO1, NHLH1, PAX6, LOC283683, PTMA, AURKB, KCTD17, GET1, TOMM40, SPTBN2, SLC7A10, EDN2, RABL6, VRTN, PTCRA, PLA2G2D, MAGEC2, RGS6, PIP5K1A, CHIT1, STAT3, MATK, ASIP,
ANKFY1, RBM38, KIF25, SPAG11B, SMARCD2, DIXDC1, CHPF, FZR1, SLC25A10, PKD2L1, DUSP9, ARHGEF11, RECQL4, MED9, MLXIPL, EPS8L3, RPRM, ACTL7B, BORCS6, DRAP1, TAF6L, LIMD2, IBSP, CSNK1D, CCRL2,
KLF3, RAB3IL1, NELL2, SLC1A6, PRL, HR, AKAP3, PPP2R1A, TRIM25, PHYHIP, GPRC5B, ALX3, APOL5, GLUL, GCK, RLBP1, MTCH2, SH3GLB2, AOC1, SCN1B, ZNF446, ACADS, NAP1L4, EPN1, RPS6,
IL17B, LYRM9, BRD9, HOXB13, OR1F2P, REEP2, TERT, ARF5, DCAF15, INE1, PDE8B, MBD3, HLA-DOA, ADGRB2, CRYAA, PDAP1, BFSP1, ADAM15, SLC6A7, SH3GL2, SGTA, CITED1, WRAP53, OPLAH, EFNA3,
LMO1, SPEG, KCNJ6, RIC8A, CHRD, RSPH6A, DGKQ, PYGB, NPFFR1, GGTLC2, VAV1, APBB1, MUC13, CHRNB2, BIRC5, RAPGEF1, PLEKHH3, NPAS1, ELP5, DOHH, OAZ2, OR10J1, CCDC134, LLGL1, CAMK2B,
BOK, EPS8L2, PINK1, HSPB7, VIL1, ADAM11, GPAA1, CLIP2, ADORA1, B4GAT1, CD8B, RIMS3, KLHL1, ABCG4, RPS18, ARRB2, GRWD1, MRPL12, ARL4A, ORAI2, TNK1, NGF, VAX2, PDXK, CSPG5,
HTR1D, CLCN2, MISP, POLD1, CACNA1F, SBF1, ARFRP1, NEFH, VPS51, GID4, SDK2, RFC2, TNMD, CAPN10, GPR173, RASSF1, DSCAM, A1CF, ZCWPW1, PDCD1, SLC13A2, ACP2, NCAPH2, CSNK2A2, DEXI,
KLHDC3, GJD2, ADRA2B, NOS2, DNAJB5, LINC01565, CHRND, SCMH1, MIR9-1HG, TBL2, CACNA1I, REM1, LYPD3

Decreased expression (245):
VDAC1, EPRS1, TPM1, PGRMC1, TMEM97, ABI3BP, OLAH, ADCY7, ADAM8, KIN, CYSLTR1, RPS27A, MYEF2, IRAK3, ARHGEF26, SGCD, NUP205, ANKS1A, CNDP2, CEL, RPL22, ARHGAP24, GP6, SMC4, TMEM109,
DCTD, CNTN6, CORIN, PRSS12, RECK, NOAZFP, IL3, KNL1, TBCB, OR2B2, SLC4A1AP, SKP2, FCGR2B, CLIC4, PLAT, NIT2, RPS15A, ZNF80, SEPTIN11, DCN, UFSP2, THUMPD2, SIPA1L1, SNRPF, ZNF81,
MSTN, TLR2, PEX3, TFB2M, RNF111, PTK2, YTHDC2, TRIO, PTPRC, PTPN13, ACKR4, MYOF, GOLGA5, LRIG1, RAD21L1, RTP4, DPP4, EOLA2-DT, MEIS1, PTER, SEL1L, CD86, LARP4, MSH6, GUCY1A1,
KLF8, RNPS1, EPHA7, CTSC, HOXB2, MCFD2, PPIP5K2, FBXL4, TFPI, EMC2, FCGR2A, PCDH17, ITGA4, LCOR, CCNA2, SCGB1D1, ABCA12, CD320, SKIC3, RALGPS2, LPAR3, CRHBP, VCAN, CPEB3, FBXO4,
TAS2R14, ZBTB11, PANX1, DNAJC9, CCDC198, LRRC17, SERTAD2, ZNHIT6, MLANA, DUSP11, FSTL1, CEP170, MS4A2, SEC31A, H2BC15, ENOPH1, CTSL, ATP11A, MORC1, IL26, HOXB6, CCND1, ABCC4, SERPINB4, LMCD1,
TRPV5, PAX4, STAB1, LINC00588, RIOK2, SSR2, RGS1, DYNC2LI1, MOXD1, ATM, SH2D3C, UBR7, CSTF3, MFAP3, TRPC6, GABRG3, BTC, PER3, NSUN7, HLA-DPA1, EIF1, ITSN2, NDUFA1, SH2B3, MSL3,
BCL10, SERPINB3, GOLPH3L, GOLGA4, KLC1, RAI14, SORD, CDH11, HMGCS1, SECISBP2, EGFL6, NABP1, IL37, SP100, AKT3, SH3TC2, VGLL3, CNR2, PTGFR, UBE2D2, FBLN5, ANKRD28, RGS9, EMC7, CLINT1,
AHR, PHKB, IFNA5, RET, GAS1, SLC39A8, FAM163A, COPB2, PDZRN3, ALCAM, SMPDL3B, SPAST, SPG11, NPVF, CEP55, PLCE1, AMACR, PTCD2, EXOC6B, ZFYVE26, MRAP, EHHADH, PARP2, NMBR, JCHAIN,
SLC46A3, DHRS7, TOMM70, ZNF217, TNFSF4, FAM20B, TLR3, CH25H, PCDH11X, RSF1, LIMA1, LRRC8B, LUM, SOX11, SIRT4, DIAPH3, SHLD2, CSN2, MCF2L2, DPY19L4, GLT8D1, ADAM28, MMP27, NOX3, NLRP1,
GCFC2, FASTKD2, IFI16, SCAND1, DYM, LRP6, PRRG4, PLEKHA5, IL20RA, CEP295, HNRNPA3P1, DICER1, LOC730101, HSD17B4, OVGP1, OPRM1, ACYP1, TLR5, ARL5A, SPATA6L

Gene list: BRD-K70979181
